Set: TWIST1 OE MOUSE GSE50002 CREEDSID GENE 1077
Species: Mus musculus
Database: Enrichr library TF Perturbations Followed by Expression
Study: GSE50002
Set type: genes differentially expressed after knockdown, knockout, mutation or overexpression of the named gene
Resource: http://www.ncbi.nlm.nih.gov/geo/

Up-regulated or higher (282):
Fgb, Fam13b, Hexa, Itm2b, Ccn1, Rtp4, Cd52, Apof, Trim21, Pml, Tspan1, Aldh2, Mx1, Kcnip3, F2rl1, Ogfr, Snora19, Btg2, Lgals9, Cripto, Rigi, Usp18, Bst2, Serpinf1, Gata6,
Ly75, Nrsn1, Isg15, Hoxb8, Snord38a, Snord47, Plk3, Dennd5a, Gbp3, Tmx4, Cfap69, Tor3a, Adhfe1, Id3, Gadd45a, Mir19a, Castor2, Xaf1, Vwa5a, Scarna17, Rab17, Rbpms2, Aqp11, Adra1b, Dusp10,
Pdcd4, Nabp1, Snord52, Tcta, Nuak1, Tent5d, Trafd1, Tlr3, Os9, Aloxe3, Syde2, Garnl3, Tmem81, Dclre1c, Fmo3, Ankrd12, Apobec1, Ube2w, Mllt11, Rps21, Btbd2, Ube2l6, Adar, Ttc7b, Tent5a,
Akap12, Gpnmb, Ifi211, Atp6ap2, Parp14, Sox12, Man2a2, Fam171b, Nfat5, B4galt5, Mitd1, Pnpt1, Oas3, Caap1, Serinc4, Slc35e3, Hint3, Ccnb3, Selenon, Axl, Snord87, Map2, Spty2d1, Stat1, Large2,
Lgals8, Rnf24, Id1, Zbtb26, Trim14, Herc6, Tubb2b, Lcn2, Zc3h12c, Erap1, Adamtsl5, Ptges, Tor1aip2, Tagln, Adamts9, Edem2, Sgms2, Ctso, Dusp1, Arhgef12, Frmd5, Pfkfb3, Stk40, Sult1e1, Slc30a4,
Mcam, Irf9, Tmem132c, Stat2, Odf2l, Fcf1, S100a3, Mblac2, Eid3, Rnf19b, Gbp2, Gdpd1, Cpap, Zbtb1, Clec2d, Bbs4, Gpr75, Scarb2, Ap4e1, Mybl1, Ddx60, Syne2, Irf7, Grn, Khk,
Mfsd11, Rfesd, Oas2, Flvcr2, Cstf3, Mga, Znhit6, Dlx2, Gbp7, Scarna13, Ifi27, Mov10, Hbegf, Spink8, Nectin2, Plscr2, Gtf3c6, Vat1, Sp140, Ifitm3, P4ha2, Rorc, Ccl5, Slc41a2, Parp8,
Dgka, Psmb8, Tut4, Galm, Ift74, Chpt1, Atp6v1b2, Rnd3, Hexim1, Znfx1, Serpinb9, Nedd9, Ccn2, Cenpw, Creg1, Lbp, Ddx24, Csrnp1, Otud1, Casp12, Folh1, Cavin2, Cth, Snord53, Trib1,
Lgals3bp, Pitpnc1, Cemip2, Myc, Sec11c, Gbp6, Dtx3l, Dusp6, Soat1, Nmi, Cry1, Maff, Kif1b, Rnf213, Cmtm3, Magi2, Mmp19, Crygb, Irgm1, Gzf1, Selenbp1, Fxr2, Chordc1, Prkar2b, Amotl2,
Plec, Asb5, Eif2ak2, Ifi35, Ifi44, Oasl2, Spo11, Tnfsf10, Polr3f, Rasd1, Mme, Tapbp, Rassf4, Atp10a, Hsf2, Pwwp3b, H2bc4, Helz2, Ifit3, Usp11, Mir186, Txndc16, Eid1, Ghr, Chst15,
Tap1, Opn3, Ifit1, Ugcg, Tax1bp3, Lman2l, Fam110c, Hmgn5, Sp100, Arhgdig, Trim25, Tdrd7, Mx2, Acvr2a, Lgr4, Lats2, Sos2, Rab3il1, Qtman, Samd9l, Gch1, C1galt1c1, Ndufs4, Ndufb2, Ifit2,
Plpp3, Tomm5, Cldn9, Rsad2, Sqor, Cttnbp2nl, Ankrd1

Down-regulated or lower (204):
Nr4a2, Krt23, Adgrf4, Cxcl1, Mustn1, Cbr1, Anapc15, Nsun3, Sting1, Dcps, Mettl27, Dhcr24, Ubald1, Gpd1, Sell, Hoxc8, Ugt1a10, Gpc1, S100a16, Bmpr1b, Smim11, Msmo1, Bst1, Txnip, Vill,
Klhl24, Snord61, P4ha3, Gins2, Krt17, Ak5, Ing2, Igsf11, Gja1, Krt14, Tmem185b, Hoxc5, Sbsn, Pam, Chid1, Tmem100, Adgra1, Idh1, Krt6b, Nudt11, Krt15, Anpep, Dap, Adprh, Mir27a,
Il33, Vpreb1a, Padi6, Elf3, Isyna1, Snord35b, Vdr, Fnta, Scamp5, Nfkbid, Krtap4-1, Tfap4, Snx7, Mir23a, Sdc3, S100a4, Olfml3, Klk8, Gnb4, Pnrc1, F3, Rarres1, Lhpp, Rab15, Tnfaip3,
Hmgcs1, Cpn1, Irf1, Krt78, Med27, Msrb2, Snora44, Ddx19a, Edn1, Slc25a1, Cxcl2, Capg, Mgp, Lpin1, Gpx1, Ier3, Dhcr7, Timp1, Lgr6, Cxcl5, Anxa8, Herpud1, Dpep1, Aldh1a3, Pparg,
Mvd, Serping1, Dnajb9, Adam8, Coq3, Ecm1, Pls3, Trmt112, Ccdc124, Ranbp17, Lamb3, Cps1, Phlda1, Cd9, Pik3ip1, Nfkbia, Syt11, Cck, Spp1, Ddit4, Idi1, Ephx1, Postn, Tmem40, Igfbp5,
Hira, Dars2, Slurp1, Snord118, H1f1, Cd24a, Lsm4, Serpinb13, Gusb, Sulf2, Ptk2b, Krt4, Elmod1, Cftr, Itga5, Asb17, H2ac4, Fosb, Drc2, Krt79, Mast3, Tmed9, Wdr83os, Naa60, Fcamr,
Aldoc, Sec13, Bscl2, Scgb1a1, Eif5a2, Npy, Snora31, Bcat1, Sardh, Ppbp, Arg1, Dctpp1, Angptl2, Tsnax, Rbm47, Npnt, Havcr2, Itih2, Bmf, Fbln2, Nfkbiz, Ppp1r1b, Endod1, Klf10, Slc35e1,
Adam22, Efna1, Rel, Steap4, Cd14, Sparc, Gnpda2, Crtc1, Nrg3, Mageb4, Irs1, Ehf, Bcl3, Cyp51, Tnnt2, Fam171a2, Krt19, Fhip1a, Srl, Nudt10, Arhgef10, Slc7a11, Slc38a4, Krt13, Tfpi,
Fzd7, Fxyd5, Ogn, Steap3
